LJP006 HME1 3H-AZD-5438-0.12
Homo sapiens, Enrichr library LINCS L1000 Chem Pert

Set type: genes differentially expressed after treatment with a drug or compound
Resource: https://clue.io/

Up-regulated or higher (53):
F3, CDH1, SEMA3C, PLAC8, GSTP1, TFPI2, LDHB, AGR2, CXADR, GPC3, IL1B, TSPAN8, IL13RA2, BHLHE40, ZNF274, RRP12, SLC39A4, SEL1L3, TAF10, LCP1, ADAM10, C3, PTGS2, FOLR1, HLA-DQA1,
ZNF331, ADO, DUSP4, ICAM2, RRAD, CXCL1, HMGA1, MMP7, CXCL8, TICAM1, DCT, CARMIL1, ADAMTS1, CXCL14, KLF10, ANOS1, BIRC2, GDF15, TNNC1, TNNC2, NEB, CHAC1, LAMP3, CREB1, RAC2,
UCP2, LGALS3BP, MOXD1

Down-regulated or lower (44):
ACOT9, AKR1B10, APOBEC3B, ATAD2, AURKA, AURKB, CA12, CALML5, CBR3, CCNA2, CCNE2, CCNF, CCNG2, CENPA, CENPE, CGRRF1, CRIP2, ENTPD1, FAS, FKBP5, FZD7, HBP1, HHEX, IGFBP5, JADE2,
KAT6B, KDM3A, KLHL9, MAN1A1, MKI67, MPO, NDC80, NPR3, PSRC1, PTGER3, SERTAD2, SPTAN1, SRGN, TBL1X, TRD, TRDV3, TSC22D3, TXNIP, YKT6
